Organism: Rattus norvegicus
Source: Enrichr library DrugMatrix
Set type: genes differentially expressed in rat or human cells and tissues after a compound
Resource: https://ntp.niehs.nih.gov/drugmatrix/

Up-regulated or higher (297):
Ranbp9, Glod5, Nupr1, Nrep, Hspb8, Nr1i2, Smim14, Aldh6a1, Wbp2, Plbd2, Jtb, RGD1564906, Snw1, Tfam, Snx2, Lamp1, Ugp2, Ptpn21, Selenow, Tram1, Abcd3, Dph3, Acaa1b, Tmt1a, Hmgcs1,
Adprs, Serpina3c, Mlycd, Echs1, Atp5f1a, Egfr, Psmb7, Eef1b2, Tbca, Ung, Rbm39, Decr1, Klf9, Cyp2c22, Ces1c, Ppcs, Srek1ip1, Ehhadh, Zfp36l2, Urah, Fads1, Slco2b1, Fads2, Cfi, Slc2a2,
Pole4, Cox7b, Fmc1, Cul3, Pfdn5, Psma4, Fabp7, Tmed2, Nptxr, Ivd, Dsp, Atp5mc3, Fbxo21, Cpn1, G0s2, Acadvl, Ccn2, Lamtor4, Ndufb7, Acadm, Bzw1, C9, Nudt7, Tgoln2, Acly,
Hspe1, Rps6, Pdia5, Rps17, Comt, Ammecr1l, Dpys, P4hb, Rpl23, Ces1e, Rps19, Hnrnpa1, Gsta3, Pgrmc1, Serpina11, Degs1, Klkb1, Pgcka1, Tmem128, Arl1, Idi1, Aif1, Crot, Hdip1, Immt,
Sqor, Cebpa, Grn, Sparc, Fam76a, Amacr, Cyp51, Rps3a, Gls2, Sds, Hp, Cstb, Yrdc, Gc, Serpina10, Use1, C3, Rida, Hmgcr, Rai14, Sod1, C2, Atg12, Acads, Mccc1,
Emc3, Gys2, Snrnp25, Pmpca, CES5, Txndc15, Sub1, Tpt1, Copa, Ndufb8, Acsl3, Selenof, Iah1, Rnaset2, Itih4, Srd5a1, Rbbp7, Mrpl9, RT1-Da, Npc2, Txnip, Rnf139, Alas1, Ccz1, Ctsf,
Cdo1, Sdc2, Mfsd2a, C1qa, Cpt2, Trak1, Rpl39, Acadl, Rnase4, Rpl10, Cdh1, Pdk4, Srsf5, Uba2, Retsat, Cd74, Myh9, Inhbe, Kdelr2, Gpbp1, Npm1, Mterf4, Mtarc1, Pabir1, Tyrobp,
Rack1, Atp6v1c1, Ca3, Rnf130, Nlgn2, Hadh, Uqcrh, Rps8, Pxmp2, Selenop, Lamtor2, Prkd3, Plk2, Acat1, Hsbp1, Ctsh, Acsm2, Klf15, Ltap1, Apoa5, Havcr1, Cpt1a, Acox1, Pck1, Fh,
Sdf2l1, Lcat, Cdk11bl1, Snrpel1, Secisbp2l, Spp2, Aspg, Fasn, Clk4, Sc5d, Tmed7, Acsl4, Bcas2, Mtarc2, Txndc12, Jade1, Mrpl53, Rbm25l1, Pon1, Adtrp, Tmem205, Rbm8a, Fabp1, Park7, Ankrd46,
Lipc, Slc25a25, Bcap31, Slc25a30, Herpud1, Dmgdh, Cyp1a2, Adh1c, C18h18orf32, Hadhb, Enpp2, Cbfb, Rpl32, Lrpap1, Rarres2, Babam2, Katnbl1, Timm8a1, Cpb2, Atp6ap2, Asic3, Pigr, Cd302, Rbis, C1qc,
Mrps23, Sorbs1, Rpl10a, Golga7, Pkp2, Serping1, Hacl1, Abcc2, Hexa, Mrps5, Olig1, Tmem176a, Depp1, Ccl6, Sult2a1, Rpl18, Reln, Fth1, Cyp2e1, Pon2, Stard10, Popdc2, Pccb, Tollip, Nme2,
Hsd17b2, Pxmp4, Rmi1, Etfb, Gdi2, Fcna, Rpsa, Pacc1, Slc25a20, Cxcl11, Il33, Tmem256, Fcgrt, Cyp3a18, Aldh3a2, Chmp5, Acaa2, Erlin1, Icam1, Rps10, Hibadh, Btf3

Down-regulated or lower (303):
Akr1c14, Echdc2, Usp18, Acox2, Lgals8, Nudt4, Psat1, Arap1, Abhd14b, Gbe1, Serpina3m, Cldn3, Gck, Cyb5a, Smagp, Stac3, Pdia3, Atp5po, Map4k3, Rrp7a, Tsku, Atp5mc1, Itih3, Proc, C4bpa,
Akr7a3, Tmed10, Plg, Perp, Cisd1, Cisd3, Pnrc1, Tfrc, Ywhag, Mat1a, Tsc22d1, Pkdcc, LOC679725, Prodh2, RGD1561181, Cideb, Tnfsf12, Hspa5, Spcs3, Upb1, Cd14, Wfdc2, Vdac3, Apoo, Psmb2,
Gstm1, Phb2, Nipsnap3a, Ephx1, Rnasek, LOC120101643, Tubb4b, Dnajc12, Calm3, Gk, Pyroxd2, Ak3, Gsta2, Puf60, Psme2, A2m, Kynu, Slc37a4, Dlc1, Ndufa5, Lamp2, Smpd1, Mgst1, Tst, Insig2,
Agpat2, Crym, Pnpla2, Hal, Hprt1, Cdc42, Amfr, Alb, Ndufb11, Hspb3, Mdh2, Sert1, Hdac1, Txn1, Cyp2c6, Apoe, Otc, Sdhb, Slc38a2, Sigmar1, Abtb2, Pemt, Ppa1, Bsg, Ldhal1,
Eif4ebp1, Hao2, Timm23, Gckr, Azgp1, Akr1d1, S100b, Tns1, Gjb1, Rdh7, Nit1, Pts, Map2k5, Psmc2, Cth, Ebpl, Sec22b, Nt5e, Arhgef19, Fmo3, Prkar1a, Hspg2, Tnfrsf9, Bola1, C5l1,
Ptgr1, Ibsp, Cyp7a1, Ei24, Rpl6, Rnf8, Ugt2b15, Psma1, Id2, Bkgd, Dhrs1, Hrg, Stt3b, Tmem97, Irf2bpl, Tacr1, Cyp8b1, Smco4, Bri3, Vkorc1, Serpina3n, Abcc6, Pah, Dnajc3, Slpi,
Slc16a1, Fbxo9, Oas1k, Ssna1, Cyp2c11, Cdipt, Mpst, Cycs, Adss2, Reep6, Wbp1l, Ahcy, Clpx, Cxcl12, Mgat4b, Acp2, Gfm1, Cavin3, Gadd45a, Mbl1, C1qbp, Abcb11, Ndufs7, Cyp4f6, Dnase1l3,
Dusp2, Glul, Adora3, Hsd17b6, Adhfe1, Tpsb2, Fmo1, Mcee, Ldha, Rpl12, Rbp1, Sars1, Scp2, HSD3B, Gucy1b2, Cmbl, Nsdhl, Slc22a18, Tars1, Ang, Gars1, As3mt, Slc39a4, Vegfa, Gamt,
Lman1, Cdip1, Timm10, Serpind1, Nr1h4, Psmb3, Hmga2, Pfkfb1, Rad23b, Shfl, Haao, LOC302085, Tspan31, Ppp1r3c, Ephx2, Fgb, Gnmt, Diaph1, Ppp4r3a, Gphra, Fzd5, RGD1565157, Tcp1, Apcs, Atrn,
Psma5, Zfx, Psme1, Ddc, Khk, Apoc1, Masp2, Helz2, Apoa1, Isca2, Anp32a, Rcl1, Slc10a1, Mgat2, F10, Rab29, Avpr1a, Dnpep, Mrpl28, Cyp2f4, Slc27a2, Cp, Hspa8, Csad, Unc5a,
Alad, Sult1e1, Akr1a1, Papss2, Notch2, Psmc4, Atp6v0b, Psmg1, Baat, Urod, Fetub, Ssr2, Csrp1, Ugdh, Kgd4, Hnrnpk, Msrb1, Gstt3, Marchf6, Atosa, Glyatl2, Sult1a1, Selenoi, Ier2, Aox1,
Mif, Hsd3b7, Pgk1, SULT1C1, Dgat2, Tardbp, Smad5, Polg2, Osbpl9, Tsen34, Prelid1, Acta2, Pklr, Apoa2, Rmnd5a, Tent2, Bmp1, Qprt, Tcea3, Dram2, Ece1, Mtch2, Pc, Septin9, Cmtr1,
Orm1, Prph, Fkbp11

Gene list: Gemfibrozil-100 mg/kg in Corn Oil-Rat-Liver-0.25d
